Set: Atac-Seq Vivo Immune Zika GSE123541 5
Species: Homo sapiens
Database: Enrichr library RNAseq Automatic GEO Signatures Human
Study: GSE123541
Set type: genes differentially expressed between conditions of a GEO RNA-seq study

Up-regulated or higher (250):
EEIG1, HMGN1, CD247, SNRPN, TNRC6C, PPWD1, HNRNPLL, PHF1, NAE1, IL32, TRBV3-1, TPD52, ANKRD36C, THEM4, LBH, PRKCQ, LTBP4, PCSK1N, TLE5, ZNF91, TESPA1, PPP3CC, SLC25A38, GLCCI1, SPOCK2,
ULK3, CDC14A, KLHDC2, CEP78, CCND2, ATP6V0E2, PDZD4, IFITM1, PRDM1, GIPC1, JADE2, RUNX3, ZMYND11, TSTD1, PTPN7, KIF2A, CDC25B, SLAIN1, NOL11, PRKACB, PLAAT4, SKAP1, AGFG2, PTPN4, CARNMT1,
NLRC3, SLC38A1, FBXO32, C12orf57, LY9, MRFAP1L1, TCF7, CD96, HS3ST3B1, ADGRG1, ARL4C, APBB1, ZNF84, DENR, CXCR4, CD320, ATM, KLF12, ETS1, CDK17, TMEM263, CRY1, PMS1, LIME1, OXCT1,
CYFIP2, LCK, BMI1, SFXN1, KDM3A, PRF1, TRAC, YWHAQ, LANCL1, GIMAP5, GATA3, GVINP1, TBC1D10C, EML4, ZNF721, RASAL3, RRP1B, UBA5, CD6, MARCHF9, LMAN1, SP4, ITGB1, PEBP1, CTSF,
LRBA, PRKCH, STK26, DSTN, BCL2, BUB3, IKZF3, AKTIP, ISG20, CDK6, RASGRP1, SEL1L3, PLEKHA1, AMIGO2, RSBN1, CCL5, ZFP90, SEPTIN6, TRBC1, CD3E, GCC2, PPP2R5C, ST6GAL1, RBL2, SYNE2,
SPON2, BIN1, ORMDL3, TNIK, CD69, NFATC3, TRBC2, STAT4, NCK2, DCK, ATIC, DIMT1, SLC4A7, SCML4, ARHGAP12, CD7, CLEC2D, PITPNC1, NKG7, PIK3IP1, USP47, PGGHG, GOLGA8A, SIDT1, CALM1,
STMN3, TMC8, DENND2D, RP11-402J7.2, FLT3LG, CFAP97, LDHB, CDC42SE2, P2RY10, TRAF5, ITK, CD3G, MAF, ATP8B2, PSIP1, ANKRD36, FKBP11, SPTBN1, MLLT6, MAGED1, TCEA1, IGFBP3, LDLRAP1, COX11, CD3D,
ZFYVE28, LAT, EVL, AK3, NMT2, PNMA1, GPR174, P2RY8, PASK, GOLGA8B, RORA, GNLY, ZAP70, TRAF1, SRSF8, FCMR, OPTN, DENND11, MGAT4A, ABCD2, NELL2, CD27, CCSER2, RHOF, MSH2,
STK17A, PTPRCAP, SLC39A8, TTC39C, IARS1, AIDA, CD226, TRBV7-9, SLC2A4RG, PALS2, RHOH, SEPTIN1, NMRK1, S1PR1, ACAP1, TSEN54, DYRK2, NFATC2, DYNLT3, CDR2, SESN1, CCNG1, GYPC, ANKH, PBXIP1,
TOB1, SELENOM, NCK1, BICDL1, SBK1, OFD1, GPRIN3, IL2RG, DNAJC9, CRBN, PCED1B, PYHIN1, PIGK, TC2N, CD2, TMEM209, UBASH3A, PDCD4, SPTAN1, IL7R, GCSAM, PDE3B, VPS13A, SLAMF6, EPB41

Down-regulated or lower (250):
ACSL1, ADA2, ADAMTSL4, ADAP2, ADGRE2, AIF1, ALDH2, ALDH3B1, ALOX5, ANPEP, AP1S2, APLP2, ARHGAP31, ARHGEF40, ASAH1, ATP6V0A1, ATP6V1B2, BACH1, BEST1, BLVRA, BLVRB, BRI3, BST1, C5AR1, C9orf72,
CAPG, CARD9, CBFA2T3, CD14, CD163, CD1D, CD300E, CD300LB, CD300LF, CD302, CD36, CD68, CD86, CD93, CEBPA, CEBPB, CFD, CHST15, CIITA, CLEC12A, CLEC4A, CLEC7A, CLMN, CORO1C, CPPED1,
CPVL, CREB5, CREG1, CSF1R, CSF3R, CST3, CTNNA1, CTSA, CTSH, CTSS, CUX1, CYBB, CYFIP1, CYP1B1, DENND1A, DMXL2, DOK3, DPYSL2, DSE, DUSP3, DUSP6, EMILIN2, ENTPD1, EVI5, FCER1G,
FCGR2A, FCGRT, FCN1, FES, FGD2, FGD4, FGL2, FKBP15, FPR1, GAA, GAPT, GAS7, GASK1B, GCA, GM2A, GNB4, GPX1, GRK3, GRN, GSN, HCK, HHEX, HNMT, HPSE, HRH2,
HSPA6, HVCN1, IFI30, IFNGR2, IGSF6, IL13RA1, IMPA2, IRAK3, IRF5, IRF8, ITGAX, JAML, KCTD12, KDM1B, KIAA0513, KLF4, LAT2, LGALS2, LGALS3, LILRA1, LILRA2, LILRA3, LILRA6, LILRB2, LILRB3,
LMO2, LPCAT2, LRP1, LRRC25, LRRK2, LST1, MARCHF1, MBOAT7, MCTP1, MEF2C, MEFV, MEGF9, MFSD1, MNDA, MPEG1, MPP1, MS4A6A, MS4A7, NADK, NAGA, NAGK, NAIP, NAPSB, NCF1, NCF1C,
NCF2, NFAM1, NFE2, NIBAN2, NLRP12, NLRP3, NOD2, NOTCH2, NPC2, NRROS, NUDT16, OAF, OGFRL1, OSCAR, PADI4, PAK1, PGD, PILRA, PLBD1, PLIN3, PLPPR2, PLXDC2, PLXNB2, POU2F2, PRAM1,
PRKACA, PRKCD, PSAP, PTAFR, PYGL, QPCT, RAB11FIP1, RAB31, RAB3D, RASGRP4, RASSF2, RELT, RGS18, RGS2, RNASE2, RNASE6, RNF130, RNF135, RNF144B, RNF24, RTN3, RXRA, S100A12, S100A8, S100A9,
SAT1, SCIMP, SCPEP1, SERPINA1, SERPINB8, SIGLEC10, SIGLEC14, SIGLEC5, SIGLEC9, SIRPB1, SIRPB2, SLC11A1, SLC24A4, SLC2A6, SLC31A1, SLC43A2, SLC7A7, SMPDL3A, SORT1, SOX4, SPI1, STX11, SULF2, SULT1A1, SWAP70,
SYK, TALDO1, TBC1D2, TBXAS1, TET2, TGFBI, TIMP2, TKT, TLR2, TLR4, TMEM170B, TMT1A, TNFAIP2, TNNT1, TRPM2, TTC7A, UBXN11, UNC93B1, VCAN, VSTM1, WARS1, ZDHHC7, ZNF385A, ZNF467, ZNF710
